Organism: Homo sapiens
Source: Harmonizome dataset Carcinogenome Chemical Perturbation Carcinogenicity Signatures
Set type: small molecule perturbation
Association: gene-small molecule perturbation associations by differential expression of gene following small molecule perturbation
Measurement: gene expression by L1000 assay

Increased expression (41):
LCN2, EPHB2, MNAT1, SQOR, P4HTM, MYLK, E2F2, MICALL1, UBQLN2, CASP2, NMU, MAPKAPK5, LOC122526780, HSPA8, ZFP36, DYNLT3, KIF5C, MLLT11, HYOU1, IKBKE, CCNH, PLSCR3, HBA1, MAPKAPK2, CCNF,
LPAR2, PRR15L, GPATCH8, CEBPD, SMAD3, SOBP, PACSIN3, CYCS, SLC4A1, OXCT1, EPHA3, UCHL3, RPA3, STT3A, ALAS2, BCL2L2

Decreased expression (33):
IARS2, ST6GALNAC2, HSD17B11, UGDH, TRIB3, HERPUD1, SCAND1, OXA1L, TLCD3A, GLOD4, SNX11, HEATR1, FGFR4, HPGD, PCMT1, PEG10, TWF2, DUSP11, DDIT4, FAT1, MAP4K4, TLR4, TENT5A, MICU1, DNAJB6,
STBD1, C4BPB, FMO5, CYBRD1, PLGLB2, C5, TNKS2, ADH1C

Gene list: CRCGN010_HEPG2_24H:M01
tris(2-chloroethyl) phosphate 40.2 um perturbation at 24 h in HEPG2 (Carcinogenome)
